Organism: Homo sapiens
Source: Harmonizome dataset CMAP Signatures of Differentially Expressed Genes for Small Molecules
Set type: small molecule perturbation
Association: gene-small molecule associations by differential expression of gene following small molecule perturbation
Measurement: gene expression by microarray

Increased expression (98):
- AAR2 (AAR2 splicing factor)
- ADAP1 (ArfGAP with dual PH domains 1)
- AKR1C2 (aldo-keto reductase family 1 member C2)
- AP1G2 (adaptor related protein complex 1 subunit gamma 2)
- AREG (amphiregulin)
- ARTN (artemin)
- AXIN1 (axin 1)
- BCL2L1 (BCL2 like 1)
- BMP1 (bone morphogenetic protein 1)
- CABIN1 (calcineurin binding protein 1)
- CDK17 (cyclin dependent kinase 17)
- CHKB (choline kinase beta)
- CITED2 (Cbp/p300 interacting transactivator with ED-rich tail 2)
- CLEC11A (C-type lectin domain containing 11A)
- CLGN (calmegin)
- CTTN (cortactin)
- DDX11 (DEAD/H-box helicase 11)
- DUSP4 (dual specificity phosphatase 4)
- DYNC2LI1 (dynein cytoplasmic 2 light intermediate chain 1)
- E2F4 (E2F transcription factor 4)
- EGR1 (early growth response 1)
- EGR3 (early growth response 3)
- EIF2AK1 (eukaryotic translation initiation factor 2 alpha kinase 1)
- EPHA2 (EPH receptor A2)
- ETV5 (ETS variant transcription factor 5)
- F3 (coagulation factor III, tissue factor)
- FKBP10 (FKBP prolyl isomerase 10)
- FOSL1 (FOS like 1, AP-1 transcription factor subunit)
- G6PC3 (glucose-6-phosphatase catalytic subunit 3)
- GIT2 (GIT ArfGAP 2)
- GLYR1 (glyoxylate reductase 1 homolog)
- GNB1L (G protein subunit beta 1 like)
- GNL3LP1 (G protein nucleolar 3 like pseudogene 1)
- GTF2H3 (general transcription factor IIH subunit 3)
- IFI27 (interferon alpha inducible protein 27)
- IFI6 (interferon alpha inducible protein 6)
- IFIH1 (interferon induced with helicase C domain 1)
- IFITM1 (interferon induced transmembrane protein 1)
- INHBB (inhibin subunit beta B)
- ISG15 (ISG15 ubiquitin like modifier)
- KCTD20 (potassium channel tetramerization domain containing 20)
- KIAA0485
- KLF4 (KLF transcription factor 4)
- KLHL25 (kelch like family member 25)
- KMT5A (lysine methyltransferase 5A)
- LAD1 (ladinin 1)
- LGALS3BP (galectin 3 binding protein)
- LSS (lanosterol synthase)
- MAFF (MAF bZIP transcription factor F)
- MICOS10P1 (MICOS10 pseudogene 1)
- NAGPA (N-acetylglucosamine-1-phosphodiester alpha-N-acetylglucosaminidase)
- NAV2 (neuron navigator 2)
- NCKAP1 (NCK associated protein 1)
- NKAIN1 (sodium/potassium transporting ATPase interacting 1)
- NR2F6 (nuclear receptor subfamily 2 group F member 6)
- OPN3 (opsin 3)
- PATJ (PATJ crumbs cell polarity complex component)
- PATZ1 (POZ/BTB and AT hook containing zinc finger 1)
- PCDHB3 (protocadherin beta 3)
- PDE4DIP (phosphodiesterase 4D interacting protein)
- PIN1 (peptidylprolyl cis/trans isomerase, NIMA-interacting 1)
- PIP5K1A (phosphatidylinositol-4-phosphate 5-kinase type 1 alpha)
- PLCB3 (phospholipase C beta 3)
- PRKAG2 (protein kinase AMP-activated non-catalytic subunit gamma 2)
- PSMD11 (proteasome 26S subunit, non-ATPase 11)
- QKI (QKI, KH domain containing RNA binding)
- QPRT (quinolinate phosphoribosyltransferase)
- RAB6A (RAB6A, member RAS oncogene family)
- RALB (RAS like proto-oncogene B)
- RANBP1 (RAN binding protein 1)
- RNF19B (ring finger protein 19B)
- ROCK2 (Rho associated coiled-coil containing protein kinase 2)
- RPGR (retinitis pigmentosa GTPase regulator)
- RPS28 (ribosomal protein S28)
- RPS9 (ribosomal protein S9)
- S100A4 (S100 calcium binding protein A4)
- SEMA3F (semaphorin 3F)
- SGSM3 (small G protein signaling modulator 3)
- SH2D4A (SH2 domain containing 4A)
- SLC25A21 (solute carrier family 25 member 21)
- SLC27A6 (solute carrier family 27 member 6)
- SMAD3 (SMAD family member 3)
- SPAG1 (sperm associated antigen 1)
- SUPT7L (SPT7 like, STAGA complex subunit gamma)
- TFAP2C (transcription factor AP-2 gamma)
- TLE3 (TLE family member 3, transcriptional corepressor)
- TNFAIP1 (TNF alpha induced protein 1)
- TRIM44 (TRIM family member 44)
- TRIM66 (tripartite motif containing 66)
- TUBGCP2 (tubulin gamma complex component 2)
- UBQLN4 (ubiquilin 4)
- URB2 (URB2 ribosome biogenesis homolog)
- WNK1 (WNK lysine deficient protein kinase 1)
- ZBTB6 (zinc finger and BTB domain containing 6)
- ZNF365 (zinc finger protein 365)
- ZNF467 (zinc finger protein 467)
- ZNF821 (zinc finger protein 821)
- ZW10 (zw10 kinetochore protein)

Decreased expression (93):
- ABHD14A (abhydrolase domain containing 14A)
- ADAM15 (ADAM metallopeptidase domain 15)
- ALKBH4 (alkB homolog 4, lysine demethylase)
- ANXA2P3 (annexin A2 pseudogene 3)
- APOD (apolipoprotein D)
- ARMC6 (armadillo repeat containing 6)
- ARRB2 (arrestin beta 2)
- ATG16L1 (autophagy related 16 like 1)
- BBS10 (Bardet-Biedl syndrome 10)
- BRAF (B-Raf proto-oncogene, serine/threonine kinase)
- CBY1 (chibby 1, beta catenin antagonist)
- CCDC25 (coiled-coil domain containing 25)
- CDKL3 (cyclin dependent kinase like 3)
- CNGB3 (cyclic nucleotide gated channel subunit beta 3)
- CNKSR1 (connector enhancer of kinase suppressor of Ras 1)
- CNN2 (calponin 2)
- CPSF7 (cleavage and polyadenylation specific factor 7)
- CSNK1E (casein kinase 1 epsilon)
- CTSK (cathepsin K)
- EIF2AK2 (eukaryotic translation initiation factor 2 alpha kinase 2)
- FAAP24 (FA core complex associated protein 24)
- FBXL15 (F-box and leucine rich repeat protein 15)
- FBXL2 (F-box and leucine rich repeat protein 2)
- FLVCR2 (FLVCR choline and putative heme transporter 2)
- FYCO1 (FYVE and coiled-coil domain autophagy adaptor 1)
- GAB2 (GRB2 associated binding protein 2)
- GUCY1B2 (guanylate cyclase 1 soluble subunit beta 2 (pseudogene))
- H1-3 (H1.3 linker histone, cluster member)
- H2BC10 (H2B clustered histone 10)
- H2BC17 (H2B clustered histone 17)
- H3C2 (H3 clustered histone 2)
- HMGB3P1 (high mobility group box 3 pseudogene 1)
- HSD17B11 (hydroxysteroid 17-beta dehydrogenase 11)
- IFT81 (intraflagellar transport 81)
- IL17RB (interleukin 17 receptor B)
- JRKL (JRK like)
- KIF13B (kinesin family member 13B)
- KPTN (kaptin, actin binding protein)
- KREMEN2 (kringle containing transmembrane protein 2)
- LMBR1L (limb development membrane protein 1 like)
- LMNB1 (lamin B1)
- LOC730101 (uncharacterized LOC730101)
- LRP3 (LDL receptor related protein 3)
- MAP3K20 (mitogen-activated protein kinase kinase kinase 20)
- MAPK12 (mitogen-activated protein kinase 12)
- MBTD1 (mbt domain containing 1)
- MED9 (mediator complex subunit 9)
- MUM1
- NT5C (5', 3'-nucleotidase, cytosolic)
- OCEL1 (occludin/ELL domain containing 1)
- PCYT2 (phosphate cytidylyltransferase 2, ethanolamine)
- PIGZ (phosphatidylinositol glycan anchor biosynthesis class Z (Gwada blood group))
- PLCG2 (phospholipase C gamma 2)
- PLEKHO1 (pleckstrin homology domain containing O1)
- PPT2 (palmitoyl-protein thioesterase 2)
- PRPH (peripherin)
- PRRG2 (proline rich and Gla domain 2)
- PYCR3 (pyrroline-5-carboxylate reductase 3)
- RFTN1 (raftlin, lipid raft linker 1)
- RHPN1-AS1 (RHPN1 antisense RNA 1)
- RIBC2 (RIB43A domain with coiled-coils 2)
- RIN2 (Ras and Rab interactor 2)
- SIL1 (SIL1 nucleotide exchange factor)
- SLC2A8 (solute carrier family 2 member 8)
- SLC35C1 (solute carrier family 35 member C1)
- SLC46A3 (solute carrier family 46 member 3)
- SLC9A1 (solute carrier family 9 member A1)
- SMA4
- ST6GALNAC2 (ST6 N-acetylgalactosaminide alpha-2,6-sialyltransferase 2)
- STK16 (serine/threonine kinase 16)
- SUN2 (Sad1 and UNC84 domain containing 2)
- SUSD6 (sushi domain containing 6)
- TAF15 (TATA-box binding protein associated factor 15)
- TET3 (tet methylcytosine dioxygenase 3)
- TGFBRAP1 (transforming growth factor beta receptor associated protein 1)
- THRAP3 (thyroid hormone receptor associated protein 3)
- TPCN1 (two pore segment channel 1)
- TRAF2 (TNF receptor associated factor 2)
- TSPYL2 (TSPY like 2)
- TTC4 (tetratricopeptide repeat domain 4)
- TUBA3C (tubulin alpha 3c)
- UNC119 (unc-119 lipid binding chaperone)
- USP20 (ubiquitin specific peptidase 20)
- VGF (VGF nerve growth factor inducible)
- VPS33A (VPS33A core subunit of CORVET and HOPS complexes)
- YJU2 (YJU2 splicing factor homolog)
- ZDHHC11 (zDHHC palmitoyltransferase 11)
- ZIC1 (Zic family zinc finger 1)
- ZNF282 (zinc finger protein 282)
- ZNF639 (zinc finger protein 639)
- ZNF816 (zinc finger protein 816)
- ZNF862 (zinc finger protein 862)
- ZSCAN5A (zinc finger and SCAN domain containing 5A)

Gene list: tacrine-5297
